# Bortezomib_SW 1271

Organism: Homo sapiens
Source: Harmonizome dataset Tahoe Therapeutics Tahoe 100M Perturbation Atlas
Set type: drug perturbation
Association: gene-drug perturbation associations by differential expression of gene following drug perturbation
Measurement: gene expression by RNA-seq

Bortezomib perturbation in SW 1271 cell line (Tahoe Therapeutics)

Increased expression (100):
HSP90AA1, HSPA8, HSP90AB1, HSPA1A, HSPH1, UBC, DNAJB1, HSPD1, VIM, FTL, TAF1D, HSPA1B, IGFBP3, TXNRD1, EEF2, ANXA1, SQSTM1, MAP1B, ANKRD28, TBCA, CXCL8, ANLN, VEZT, HNRNPU, TAX1BP1,
RACK1, NAP1L1, CSNK1A1, TRIO, RPS3, PABPC1, TPX2, HSPB1, GPC6, CTNNA1, RB1CC1, AFF4, SGO2, RSRC2, PSMD14, MATR3, FXR1, BAG3, CALM2, RAB3GAP1, SMG1, SEMA3A, PTMA, CENPF, MAP2K5,
ERC2, CD44, RPL23, RPS12, EFNA5, BICD1, HNRNPC, NAMPT, ST13, CPNE8, ATP2C1, SOD1, FKBP4, CANX, ASAP1, CEP126, RPLP0, AP2B1, FNBP4, UBE2K, RBM25, PSMD1, HSPA4, PSME4, TUBB,
TENT2, XPO1, TOP2A, PHIP, NPM1, NBAS, RPL37A, SERPINH1, FUBP3, IBTK, RBM39, GABARAPL1, DYNC1H1, TRIP12, PIAS1, PPP1R15A, SPTBN1, NCAPD2, MKLN1, PSMB7, UBR3, GIGYF2, FBXL17, AP1G1, CDK12

Decreased expression (100):
- FNDC3B (fibronectin type III domain containing 3B)
- HMGA2 (high mobility group AT-hook 2)
- PLOD2 (procollagen-lysine,2-oxoglutarate 5-dioxygenase 2)
- HSP90B1 (heat shock protein 90 beta family member 1)
- ERRFI1 (ERBB receptor feedback inhibitor 1)
- PALM2AKAP2 (PALM2 and AKAP2 fusion)
- AHNAK (AHNAK nucleoprotein)
- INTS6 (integrator complex subunit 6)
- PRR16 (proline rich 16)
- UACA (uveal autoantigen with coiled-coil domains and ankyrin repeats)
- SMYD3 (SET and MYND domain containing 3)
- TPT1 (tumor protein, translationally-controlled 1)
- PRELID2 (PRELI domain containing 2)
- DSCAM (DS cell adhesion molecule)
- SLC38A2 (solute carrier family 38 member 2)
- SERPINE2 (serpin family E member 2)
- ZSWIM6 (zinc finger SWIM-type containing 6)
- AGAP1 (ArfGAP with GTPase domain, ankyrin repeat and PH domain 1)
- AEBP2 (AE binding protein 2)
- DENND1A (DENN domain containing 1A)
- CD55 (CD55 molecule (Cromer blood group))
- GPC5 (glypican 5)
- PCED1B (PC-esterase domain containing 1B)
- MACF1 (microtubule actin crosslinking factor 1)
- FMNL2 (formin like 2)
- MTHFD1L (methylenetetrahydrofolate dehydrogenase (NADP+ dependent) 1 like)
- ATM (ATM serine/threonine kinase)
- NEDD4 (NEDD4 E3 ubiquitin protein ligase)
- DLGAP4 (DLG associated protein 4)
- RAD51B (RAD51 paralog B)
- ITGA3 (integrin subunit alpha 3)
- ANGPTL4 (angiopoietin like 4)
- PMEPA1 (prostate transmembrane protein, androgen induced 1)
- MBNL2 (muscleblind like splicing regulator 2)
- LOC112694756 (uncharaterized LOC112694756)
- MDGA2 (MAM domain containing glycosylphosphatidylinositol anchor 2)
- ANKRD11 (ankyrin repeat domain 11)
- PICALM (phosphatidylinositol binding clathrin assembly protein)
- VCL (vinculin)
- RAI14 (retinoic acid induced 14)
- UTRN (utrophin)
- ERO1A (endoplasmic reticulum oxidoreductase 1 alpha)
- CAPRIN2 (caprin family member 2)
- BRIP1 (BRCA1 interacting DNA helicase 1)
- SNX14 (sorting nexin 14)
- NT5E (5'-nucleotidase ecto)
- SASH1 (SAM and SH3 domain containing 1)
- MYOF (myoferlin)
- RPS6KA2 (ribosomal protein S6 kinase A2)
- NABP1 (nucleic acid binding protein 1)
- EGR1 (early growth response 1)
- TBC1D8 (TBC1 domain family member 8)
- NDRG1 (N-myc downstream regulated 1)
- LPP (LIM domain containing preferred translocation partner in lipoma)
- SDCCAG8 (SHH signaling and ciliogenesis regulator SDCCAG8)
- LDHA (lactate dehydrogenase A)
- BCKDHB (branched chain keto acid dehydrogenase E1 subunit beta)
- HIVEP2 (HIVEP zinc finger 2)
- CCDC88A (coiled-coil and HOOK domain protein 88A)
- TM4SF1 (transmembrane 4 L six family member 1)
- PODXL (podocalyxin like)
- ZBTB20 (zinc finger and BTB domain containing 20)
- BNIP3L (BCL2 interacting protein 3 like)
- PLEK2 (pleckstrin 2)
- NCEH1 (neutral cholesterol ester hydrolase 1)
- PDGFA (platelet derived growth factor subunit A)
- BMPR2 (bone morphogenetic protein receptor type 2)
- SIK2 (salt inducible kinase 2)
- IMMP2L (inner mitochondrial membrane peptidase subunit 2)
- IL1RAP (interleukin 1 receptor accessory protein)
- OSMR (oncostatin M receptor)
- TANC2 (tetratricopeptide repeat, ankyrin repeat and coiled-coil containing 2)
- PCNX4 (pecanex 4)
- SDC4 (syndecan 4)
- SMAD3 (SMAD family member 3)
- ABR (ABR activator of RhoGEF and GTPase)
- ZNF638 (zinc finger protein 638)
- RABGEF1 (RAB guanine nucleotide exchange factor 1)
- HOOK2 (hook microtubule tethering protein 2)
- DNAAF9 (dynein axonemal assembly factor 9)
- EGFR (epidermal growth factor receptor)
- N4BP2L2 (NEDD4 binding protein 2 like 2)
- FMN1 (formin 1)
- SOD2 (superoxide dismutase 2)
- ATG7 (autophagy related 7)
- CCND1 (cyclin D1)
- SKI (SKI proto-oncogene)
- RIGI (RNA sensor RIG-I)
- PITPNC1 (phosphatidylinositol transfer protein cytoplasmic 1)
- ARHGAP5 (Rho GTPase activating protein 5)
- CCDC138 (coiled-coil domain containing 138)
- NPAS2 (neuronal PAS domain protein 2)
- NCOA6 (nuclear receptor coactivator 6)
- USP53 (ubiquitin specific peptidase 53)
- TVP23C-CDRT4 (TVP23C-CDRT4 readthrough)
- TIMP1 (TIMP metallopeptidase inhibitor 1)
- TAS2R14 (taste 2 receptor member 14)
- ANO6 (anoctamin 6)
- TBL1XR1 (TBL1X/Y related 1)
- HIPK3 (homeodomain interacting protein kinase 3)
